Organism: Homo sapiens
Source: Harmonizome dataset LINCS L1000 CMAP Chemical Perturbation Consensus Signatures
Set type: small molecule perturbation
Association: gene-small molecule associations by differential expression of gene following small molecule perturbation
Measurement: gene expression by L1000 assay

Increased expression (141):
CCL4, TNF, CPQ, MMP12, SNAP91, KEAP1, DALRD3, ERICH1, GOLGA8A, RNPS1, PEX6, SUGP2, CD84, EPHA2, GIMAP4, RIC8A, SLC4A1, THAP12, ILF3, TAF5L, TAS2R4, BICRAL, POU4F2, MMP9, MRPS27,
RABGGTA, TG, ZEB2, TFEB, TRIM29, CDK14, FZD1, PSG9, SLAMF8, MBOAT2, AMOTL2, WEE1, RARB, IL1RN, IRAG2, RRM1, RCAN2, ALOX5AP, GMEB2, NISCH, KRAS, MAGEF1, JUN, GUCY1A2, KCNJ15,
MAP3K20, GBP1, USP22, AIM2, TNKS, CYP7B1, CHST4, PMPCA, IL7, CD38, STS, LIPC, CHRM2, OR10H3, SIGLEC15, CDH3, OPA1, EFR3B, TOPBP1, SATB1, NUP133, H2AX, PPP4R1, ZBTB22, BCL2,
MEFV, TTC4, ZHX2, GPX2, TSPOAP1, LARS2, CFAP74, CDH6, CD244, RELN, ITGA8, KIT, ZIC4, ZNF148, HBD, NME5, CYP2E1, ULK2, MFHAS1, POLD3, RAB27A, FCAR, SMAD7, FPR1, RTP4,
DRAP1, PTPN9, OGFRL1, MED13, COL1A2, COL4A1, EPN2, LPAR6, PIK3CG, AGTR1, RBM8A, CD207, RRAGB, WIPF2, GLYAT, KCND3, GTF2IRD1, DHX30, NALF2, FADD, ARHGAP24, GATA2, PKP4, CST4, RGS13,
TMCO6, ARHGEF17, PPIF, CACNA1A, RIN2, FANCG, FAT2, LY6G6D, FEM1B, MYLK, NUP155, LY75, NOL11, PSG1, LECT2, TOR4A

Decreased expression (154):
SDF2L1 HERPUD1 SSR4 XBP1 HSP90B1 ATF4 CRELD2 SPCS3 PDIA6 DDIT4 PDIA3 SLC33A1 FDPS MANF HSPA5 EMD DHCR7 PIP5K1A GUK1 SSR2 PDIA4 DNAJB9 ATXN2L ORMDL2 GMPPA
ERVMER34-1 TFG HYOU1 CALU CYP51A1 CHPF TSC22D3 ABCA12 NANS KATNB1 TNXB UGDH AACS JAM2 NAGK HSD17B7 MSMO1 OAZ1 TM2D3 GLB1 ST6GALNAC4 STMN3 TSPAN3 SERF2 EAPP
PSAT1 ETS1 L1CAM TSPAN13 RER1 CETN2 ERG28 PEG10 ELOVL4 LINS1 EIF4A1 ATXN3 WIF1 RABAC1 MXD4 SEC13 G6PD INKA2 LSS MIS12 BRINP3 DDOST TAGLN2 ATP6AP1 SCD
SEC31A TRAF4 ATP6V0B CCT5 ABHD4 CRYBG1 SEC61B ENDOU SMPD3 CBX4 HSPBAP1 GORASP2 DAP3 AP2S1 PELI1 SGSM3 ARRB2 CARHSP1 BAG3 MAGT1 LYVE1 IDI1 NBEAL2 CAMK4 COL9A3
HPCAL1 ZNF440 CCDC181 ERP44 FADS1 CDK5 PNP PDCD4 EIF4EBP1 IFT20 HSPA6 CDKN1C VAMP7 SMARCC1 LDLR EDC3 LAMB1 OPN3 SEC61A1 GAS7 SI SLC31A1 LGALSL MAGEC2 BZW2
ZNF362 RAD9A RNASEH1 GABRA2 ZSCAN2 ERP29 SAR1B EFNA3 PAPSS2 GPR15 TM7SF2 MAFK CHRNA5 PSAP POLR2J LY6H IL17RC SIVA1 SSR1 GCK GNAI2 NR5A2 SLC50A1 RWDD2A ARMCX3
SNX29P2 EOLA1 KLK13 SGCE

Set: BRD-K34561361
